Set: NR2F2 knockdown 96h PC3
Species: Homo sapiens
Database: Enrichr library L1000 Kinase and GPCR Perturbations
Set type: genes differentially expressed after knockdown, knockout, mutation or overexpression of the named gene
Resource: https://clue.io/

Up-regulated or higher (300):
HR44, MED8, MLN, KRTAP2-4, ADRA1A, BTN1A1, TECTA, HCN4, HMGXB3, PRDM5, ALLC, ZFP2, DAZL, L3MBTL1, MPP2, CBFA2T2, ZNF675, TUBAL3, ZNF589, CC2D1A, TBX4, GAB1, NDST3, DNAI2, GLE1,
ATP6V1D, IL22RA1, EXOC6B, DNM2, KRT84, PSORS1C1, TSKS, TRPC2, IMMT, MMP24, PMS2P4, RPS3A, PRKACG, SEC14L3, PSG11, LOC730227, LOC100287483, ASIP, RPAIN, SPICE1, CAMKV, PSG1, PSG3, PDZD7, LRTM1,
CHRM2, LRRC75B, TTC21B, ACSBG1, UBC, SFSWAP, ZNF154, CDKN2A-AS1, ICOSLG, FGF18, ECEL1, HIF1AN, HCRTR2, DKFZP434A062, BUD31, SLC13A4, E2F2, CYP2U1, YWHAH-AS1, NOP14-AS1, PDE6A, TRPV5, UBXN1, GDAP2, GCM1,
FAM215A, H2AC18, PRDM14, INO80D, DNAI7, CMKLR2, TRIM10, CRISP1, EEF1D, PMCH, BAZ2A, CGGBP1, CDH15, MTMR12, ABCA4, HTR1D, PROP1, PPFIA2, TULP2, LOC100129648, PRRG3, PMFBP1, PDE11A, DNAI4, ULBP1,
TSSK1B, RAB9BP1, GDPD2, DPY19L1P1, ZSWIM8, PAPOLB, FOXN2, KRT9, SLC30A4, OR7E156P, ZNF79, EFCC1, GPR37L1, RPL14, OR10H2, ULK4, FGF22, RUNX1, KPLCE, BEST1, LINC01558, DNAH6, GSS, ENTREP2, SLC25A4,
PSG6, RAB6B, KRTAP9-9, PLA2G2F, MRPS18C, CLXN, AMELY, CNDP2, RNF216, H2AC4, LTC4S, PDE10A, HYAL4, SRCAP, HTR4, ZZEF1, SLC9A3, PGK2, GID4, VPS28, DIAPH2-AS1, MAP1A, GCK, SNTA1, ST8SIA2,
SPATA1, TACR3, MC3R, EIF2S2, NDOR1, NR2C2, KANSL3, GNRH1, PBOV1, CCNK, CCT8L2, ALDOA, IQSEC2, P2RX6, DCAF1, BCKDK, TLL2, BTNL2, HTATSF1, ZPR1P1, DNAJC28, SH3PXD2A, PCDH11X, ZNF410, ALK,
H3-4, PRSS53, SUPT7L, TEC, HEMK1, FBXW10B, PDE12, GPR31, TEX13A, DNAI1, BRS3, AP4E1, MYO7B, LOC100505870, MFAP3L, TRIM62, PKD2L2, LRP2BP, RBKS, FARP2, DRD2, GP9, BABAM2, GFRA2, CFAP46,
LRRC23, KRTAP1-3, RGS14, ASCL3, LOC100131825, DHDDS, HPS1, RGS20, MAP3K9, CDON, GPS2, EPM2A, DLGAP4, CLTB, ZNF839, LATS1, SCN10A, POM121L2, KCNMB3, GK2, P2RX2, ZNF549, ATP6V0A1, GPR173, RLBP1,
LZTR1, NEK11, RPL17, SLC19A4P, HDLBP, CASZ1, BTNL3, SSTR3, TREX2, REEP2, CCKAR, PCIF1, EFHC2, KCNV2, ERICH1, DCTN1, PSG2, HERC3, USP2, FGF20, ALKBH1, TRPM1, PQBP1, ZSWIM1, MAPKAPK5-AS1,
LOC92249, SGCD, RPS6KA6, TP53BP2, SPR, RGR, BBS9, PLAGL2, FBXO4, PPEF1, WNT3, MAPRE3, MIP, OR2F2, HLA-DOA, SCN11A, CLUL1, DLX4, KRT35, OR11A1, C19orf53, GAPDH, ADARB2, PLEKHM1, HPS4,
PTPN21, ZMAT5, MTMR10, KISS1, SNX17, ATF7, FAM204A, PPARD, AKAP3, OLAH, NIPAL3, SMAD5-AS1, ALOXE3, DCC, SURF2, PURG, FGF16, PMCHL1, MOSPD1, PDPK1, TRNAU1AP, SLC8A1, PPIEL, SPATA6L, H2BC17

Down-regulated or lower (300):
RPL4, SLC19A1, JRK, NRG2, DLGAP1, GRIN2C, GRTP1, LINS1, OR7C1, ZNF157, PTMA, SFPQ, PPIA, DCLK2, RREB1, OMP, GRIK5, MEPE, TMEM212, NOL11, MBOAT7, SYNCRIP, C2orf72, PCDHGA8, IFIH1,
TNFSF12, KCNA2, ZNF135, RIOX1, SOX30, CCZ1, PCLAF, CYRIB, PIK3R4, ACTG1, RPS16, MPPED1, LILRP2, OGFOD3, ITGB1, CNGB1, BTBD1, CABP5, PROZ, CDCA4, H4C13, AKAP7, ZC3H7B, DCAF13, MRM1,
SLC17A1, PLK4, PLEKHG3, CCR4, HYOU1, GDNF, KCND3, MASP1, U2SURP, RPL35A, DGKE, KALRN, ADH5, METTL4, GNB5, DHX34, UMPS, EPHB2, LGALS13, DHX15, PTGDR, RPL7, ZNF250, OR7C2, NTN3,
CHRNA5, SEMA4G, KIR2DS3, FAM224A, DENND6B, CSNK1G1, INPP1, TCF20, SIGLEC9, SPATA31C2, SCN2B, DLL3, TAS2R9, VHL, MYRF, NDUFA5, MPIG6B, TRAPPC10, RPS6, KHDRBS1, SLC66A1, PCNX1, CADM4, FEZ2, FCF1,
ADNP2, AKIRIN2-AS1, RIF1, KIR3DL3, HNRNPR, HIF3A, AQR, UNC45A, CCL7, POT1, BAHD1, XYLB, ZIC4, TMEM97, PHC3, TUBA8, HOXA2, GRM1, RIPPLY3, NFRKB, GLP1R, ENTPD2, TUBA1B, ANKMY1, LRRC40,
OR5I1, GAS8-AS1, ZNF442, MACROH2A2, CUL3, FASLG, TDRD1, GJC2, QPCTL, MTNR1A, FANCI, CYSLTR1, OR2W1, FCN2, NFKB1, NAGLU, NPTN, WASHC5, POU3F4, MMP16, LY6G6E, ADH6, INTS14, CDK5R1, RNPS1,
STAT5B, VEZT, PDGFB, HNRNPA2B1, HNF1A, PKNOX1, FLT1, AVPR1A, DDR1-DT, NEUROD2, XRCC5, L2HGDH, RPE, SMAD6, ZNF197, LFNG, MTCL2, THNSL1, CCDC144A, GPATCH2L, TSPY1, ALKBH4, VENTXP1, KIR2DS1, RAPGEF1,
DGCR5, OR1F2P, NDUFC2, NIN, THAP11, LOC100130741, HTR1E, NGB, ATP13A3, MIA2, CXCR1, ZNF235, FBXO21, ERC2-IT1, TRPC7, OR1A2, CSTF1, GRM8, GPR4, AP1AR, NEMP1, LRRK1, TTPA, CHTOP, FOXN3-AS2,
HMGB1, TUBB7P, ASCL2, KIF11, RYK, KCNAB3, MTHFD2, OR51E2, CFAP410, SPTBN4, BCL2L10, CACNA1G, CREG1, IFNA17, SIRT5, IRS4, RPS14, DYM, DAB1, TNK1, TMCO1, ADCY10, KLHL35, MARCHF7, EFNB3,
PRKCG, ZNF22, TFDP1, PTAFR, ZNF639, TBR1, RAC3, SLC18A1, AKAP5, RTEL1, HEXA-AS1, IL16, ZBP1, NCBP1, PCDHA9, ALG6, KCNB2, THPO, FAM20B, RPL24, HNRNPM, RAD23B, CCDC198, DAGLA, IKZF4,
AGK, ILF3, IFNA6, AGPAT3, SYNJ2, BAIAP2L2, TAF6L, CHRNE, LOC100130331, CRACDL, RPS2, XPO1, GPR135, ZDHHC6, MGAT3, CCDC57, TNPO2, NAP1L1, DCAF4, SKAP1, RRH, KIR2DL3, SIVA1, TRPC1, LOC100131298,
TUBGCP3, STRN, FANCA, DDX28, SCTR, ZNF236, MTPAP, HOXA3, P3H3, PLSCR2, ZNF207, ATP5MC2, LINC01711, CDK2, NRF1, AURKA, ID2B, U2AF2, ADAM3A, MCM3, ALG12, RHO, DMC1, ZBTB6, WNT8B
